Organism: Homo sapiens
Source: Enrichr library L1000 Kinase and GPCR Perturbations
Set type: genes differentially expressed after knockdown, knockout, mutation or overexpression of the named gene
Resource: https://clue.io/

Up-regulated or higher (300):
ADAM18, ADCY9, ADD2, AGAP2, AIRE, AKAP1, AKAP11, ALPG, ALPK1, ALX3, ANGEL1, APC2, APOL5, ARAF, ARHGEF16, ARHGEF4, ARHGEF5, ARL4D, ARPIN, ARSD, ASMTL-AS1, ATF7IP2, ATOH1, ATP2C2, B3GNT1,
BAG5, BARX1, BFSP2, BLVRA, BPY2, BSDC1, C2, C3orf36, CA5B, CACFD1, CACNA1H, CAMKV, CASR, CCDC57, CCDC82, CDK17, CDKN2A-AS1, CENPO, CFAP410, CHRNE, CLCC1, CLTC, CMTR1, CNTNAP3B, COQ8B,
CPNE6, CPSF4, CRHR1, CRTC1, CSH2, CSHL1, CTDSPL, DAB1, DCAF13, DCAF4, DCLRE1B, DGCR5, DHX16, DLX4, DNAJB12, DNMT3L, DOP1A, DPY19L1, DUSP4, DUSP9, ECE2, EDA, EEF1G, EHMT2, ELAC2,
EMC1, EMX1, ENTREP2, EPM2A, ERBB3, ERC2-IT1, ERN2, ETV7, EVX1, FASLG, FAT1, FCGR2C, FGF22, FOXH1, FOXN1, FOXO4, GAB1, GATA1, GDPD2, GFOD2, GGTLC2, GHRH, GIPR, GJC2, GNA14,
GPER1, GPR157, GPR75, GRIK4, GRIK5, GRIN1, H1-1, H1-6, H6PD, HLA-DOA, HMCES, HOXD9, HSF4, HTR4, ICMT, IDUA, IGSF9B, IKZF1, IKZF4, IL12RB1, IL36R, INPP5B, ITSN1, JPH2, JRK,
KAT6A, KAZN, KCND3, KCNH4, KCNIP2, KCNJ5, KCNMB3, KIAA0753, KIAA1654, KIAA1661, KIF5C, KIR2DS2, KIR3DL1, KIR3DL3, KRT38, KRTAP5-9, LAMA2, LENEP, LFNG, LGALS13, LHX3, LIM2, LMF2, LOC100294145, LOC79999,
LPGAT1, MAD2L1BP, MAP3K10, MAP3K7, MAPK11, MAPK4, MAST2, MAT2A, MED14, MED20, MFNG, MMP27, MR1, MRS2, MTHFD1, MTHFSD, MYBBP1A, MYO7A, NALF2, NCOA2, NCR1, NCR2, NFYA, NOL7, NPFFR1,
NXPE4, OGFOD3, OPRD1, OPRK1, OR1F2P, OTOF, PBRM1, PCDHB1, PCSK6, PDCD1, PDS5B, PDX1, PIK3R4, PIWIL2, POLR1C, POU3F1, PPARD, PRKAR1B, PRKCG, PSMB10, PTCH2, PTPN1, RAB40A, RALGAPA1, RASA2,
REEP2, RGR, RNF19A, RPA4, RPL13, RPL13A, RPL37, RPS6, RPS6KB1, RREB1, RRN3P1, RUNX1, S1PR2, SAYSD1, SCARB1, SCIN, SCNN1D, SEMA3B, SEMA4G, SGSH, SHPK, SIGLEC8, SLC22A13, SLC22A17, SLC25A4,
SLC2A4, SLC34A1, SLC35A1, SLC35D1, SLC66A3, SLC6A9, SMARCA4, SNTB2, SOX2, SPDEF, SRPK1, ST7L, STARD5, STK38, STX6, SUGP2, SYF2, SYN1, TES, TEX13B, TEX15, TFAP2C, TGS1, THAP1, TLN2,
TLX1, TMEM121, TMEM222, TMEM50A, TMEM59L, TMEM70, TNKS, TRBC2, TRBV10-2, TRIM17, TTC39A, UBQLN4, UBR2, UGDH, UNC13A, UROD, USP9X, VENTXP1, VPS13A, VPS13B, VPS37A, VPS53, VWA7, WDR44, WNT2B,
WRN, YIPF4, ZBTB7B, ZC3H14, ZFHX2, ZFP64, ZFTRAF1, ZKSCAN4, ZNF112, ZNF134, ZNF154, ZNF180, ZNF208, ZNF221, ZNF224, ZNF235, ZNF408, ZNF419, ZNF451, ZNF606, ZNF613, ZNF75D, ZNF813, ZNF84, ZZEF1

Down-regulated or lower (300):
ILK, LBX1, PDC, RIBC2, TRPC5, SLC19A1, NACA2, LOC100131298, DOCK5, GPR22, NCS1, USP2, KLK15, MBD2, BTG4, RPL23AP53, GPR137, RPS3A, KNL1, TBC1D29P, MLNR, RPS4X, ALPI, NFKBIB, RAB1A,
RTCB, PCYT1B, RALY, KDM4D, ATG10, ITGB1, GNAT2, ZC2HC1C, EVI5, SLC35A2, DEFB126, TLL1, LIMK1, CRHBP, OPRL1, PYGO1, RFPL1, ACTR5, FLJ13224, LIMS1, ATP5PO, HTT, MCF2L2, HTR5A, MPL,
PAX3, RCAN3, EIF3F, SUOX, RNF31, TEX41, FLJ21369, ZNF280B, NOL12, OR7E156P, KCNK13, HS3ST3B1, CCDC88A, ZBTB7C, POU2F2, KCNB2, GNAS, RBM34, TRIP4, LOC100287483, SIRT4, OR7E87P, POLR3F, APAF1, DCAF15,
LOC646934, MYO9B, NCLN, AFAP1, RPS18, LARP4B, KRT19P2, CHRNB3, SOX30, CHRNA6, ASIC3, IL27RA, ADRA1B, RAD51, GAPDH, NF2, CLTA, PPIA, RBBP9, GABRA3, KCNAB3, TUBGCP2, NOP14-AS1, MTMR2, MTMR8,
CEP43, SRSF10, CLK3, PRO2964, ID2B, GPX5, TRMT9B, PHTF2, OR6A2, KRT37, AKAP4, PHF24, SLC12A4, MIF, ERGIC3, RUNX2, DNAJC28, RPS10, PMS2P3, MYCNOS, MED8, TRNAU1AP, FTL, AURKB, XRCC4,
WAPL, MAGEA10, CNTRL, MTMR7, OPRM1, TSKS, NRG1, SPATA31F2P, UQCC1, TAF4, FOXN2, HTR1D, TK1, CCT8, SIGIRR, H4C6, PRKCA, MAP3K14, FAM149B1, NUMB, SH2B1, RPLP0, NIT1, DOC2A, TTC21B,
NFKB2, TTTY2, GRK3, PACC1, ZNF471, NIN, PTPRJ, OTUD7B, PURG, LOC284244, NUDC, CEP97, LOC100130331, DRG1, CYP2A7P1, XAB2, CHAF1A, CAMK4, PRICKLE3, RPS15A, TLX2, MAGEB4, KYAT1, HTR2A, OSGIN2,
SPATA31C2, LOC57399, NDUFAF5, CDADC1, CFAP46, PLA2G3, E2F1, KRTAP4-7, GRM1, PCDHGB6, ATXN3L, IQCH, AMELY, EFCAB11, FCHO1, SAP30BP, COL19A1, RPL41, ECD, IL11, TPM1, TRMT44, INVS, SLC25A30, UBA3,
FBXO4, MAP4K2, ZNF609, NOL10, PPP4R4, AGGF1, ZMYM5, PRSS1, FAM13C, OR2W1, PDE1C, PRKAA2, TNNI3K, RPL21, ADCY10, MORC1, LOC100127886, CDY1, KIF25-AS1, AMELX, RARS1, CT62, SLC4A1AP, TULP2, WRAP53,
RPSA, CHRNB4, TRIM3, IARS2, AKT2, PDE6C, ARK2N, HMG20B, DOT1L, TAB1, F2RL3, BBIP1, CRYBG2, S100A6, LRRC37A4P, EIF4G2, ZNF407, RAB7A, RPS24, PFN1, PITPNM3, TONSL, ZNF549, FNDC11, ZCCHC4,
CREB3, SENP5, FER1L4, PRKAG2, GLRX3, LOC51145, MYH15, GPR25, NIPSNAP1, NLRP1, AKAP3, ZPR1, RPL32, SLITRK2, SH2D3C, TWF2, WNT16, MRTFA, TEDC2, TAF9, PKD2L2, PMS2P4, HFE, ZNF41, DDX46,
ANKS1B, PDLIM7, DLGAP2, MSH3, SGCB, ARL3, RHBDD3, ACTG1, RPL39, EEF1A1, MKLN1, CYP3A43, MCM10, SQSTM1, CYCS, RASGRF1, LILRA1, NMUR1, RPS23, SPATA1, RAB9BP1, TNP1, RPAP1, KRTAP1-3, RPL9

Set: PLK2 knockdown 96h A549
